Organism: Homo sapiens
Source: Harmonizome dataset Tahoe Therapeutics Tahoe 100M Perturbation Atlas
Set type: drug perturbation
Association: gene-drug perturbation associations by differential expression of gene following drug perturbation
Measurement: gene expression by RNA-seq

Increased expression (100):
NAMPT TRIO FRMD4A HIF1A NAV2 RPS12 GBE1 MT2A FNDC3B PDE10A RPS3 DCBLD2 ARRDC3 MYOF RPL5 MXI1 ZNF292 RPL23 ANXA5 ATP13A3 RBMS3 RPL26 JMJD1C RPS8 FLNB
RPL37A ELL2 RB1CC1 CDK19 OGA STC1 SPARC RPL36A RPL9 FNIP1 VIM LAMP2 B2M TFPI ANKRD12 RABGEF1 RUNX1 PTMA UBA6 HDAC9 NPM1 SLC41A2 RAB7A IGFBP7 KLF6
RPLP2 AKAP12 ESYT2 ANKRD1 GPC6 BACE2 SPAG9 ARL6IP1 ITCH PLPP6 VEGFA RPS17 ERRFI1 STAT1 ASAP1 SBF2 BNIP3 RAB6A FHIP1A ALCAM RPL10A NAP1L1 TPT1 PRELID2 SPSB1
RPS25 SNX9 PSD3 MSN RHOBTB3 TANC2 ARFGEF3 GOLGA4 LRRFIP1 AGAP1 XRN1 RAI1 KLF7 SRGN YEATS2 RTN4 COL8A1 PTBP2 NT5C2 CTNNB1 RPS6KA3 MLLT10 SLC39A11 SETD5 RNF24

Decreased expression (100):
GAPDH, FN1, FTH1, SOD2, HSP90B1, EEF2, IGFBP3, HSPA5, LOC112694756, GLIS3, AHNAK, TMSB10, CANX, EGR1, HLA-A, LDHA, P4HB, TAPBP, UBC, BICC1, YBX1, COL6A3, TSC22D2, CTSD, NHS,
PKM, HMGA2, ENO2, SLC38A2, TUBB, CITED2, DDX17, MAP1B, EXT1, LGALS3BP, FTL, HLA-C, PAPPA, ERO1A, GNB1, EIF1, GNAS, PPDPF, IER3, COL6A1, QKI, LOX, WBP2, KDM3A, PGK1,
ACTG1, NCOA7, DDIT3, SCD, RPL35A, SLC2A1, SFRP1, CNOT1, RNF213, ARF1, HDLBP, RUNX2, SRSF3, EIF4A1, TIMP2, COL4A2, HUWE1, CCNL1, DEPP1, ATF4, THBS1, CALR, FRMPD4, GOPC, RPLP0,
SMAD3, CD44, TXNIP, IARS1, CTSB, BSG, GANAB, GRN, TMEM263, HILPDA, LMAN1, COL5A1, LOC102724023, RBCK1, WDR27, LAMC1, JUN, IFIT2, MORF4L2, PLIN2, RIGI, IQCJ-SCHIP1, PDIA3, RRBP1, FLNA

Set: Captopril_SNU-423
Captopril perturbation in SNU-423 cell line (Tahoe Therapeutics)
